Set: CPC017 NPC 24H-trichostatin a-10.0
Species: Homo sapiens
Database: Enrichr library LINCS L1000 Chem Pert
Set type: genes differentially expressed after treatment with a drug or compound
Resource: https://clue.io/

Up-regulated or higher (148):
- EPOR (erythropoietin receptor)
- CD163 (CD163 molecule)
- CACNA1D (calcium voltage-gated channel subunit alpha1 D)
- BHMT2 (betaine--homocysteine S-methyltransferase 2)
- PPP1R3D (protein phosphatase 1 regulatory subunit 3D)
- ARL4C (ARF like GTPase 4C)
- NOP14-AS1 (NOP14 antisense RNA 1)
- UTP14A (UTP14A small subunit processome component)
- CDKN2A (cyclin dependent kinase inhibitor 2A)
- CDK13 (cyclin dependent kinase 13)
- ZNF813 (zinc finger protein 813)
- DICER1 (dicer 1, ribonuclease III)
- F7 (coagulation factor VII)
- CAPN6 (calpain 6)
- RASA1 (RAS p21 protein activator 1)
- EPHA3 (EPH receptor A3)
- CDK5R1 (cyclin dependent kinase 5 regulatory subunit 1)
- WSB2 (WD repeat and SOCS box containing 2)
- GSTA4 (glutathione S-transferase alpha 4)
- CYP51A1 (cytochrome P450 family 51 subfamily A member 1)
- KIAA1549L (KIAA1549 like)
- CIB2 (calcium and integrin binding family member 2)
- CFH (complement factor H)
- HMOX2 (heme oxygenase 2)
- CA5BP1 (carbonic anhydrase 5B pseudogene 1)
- KDM5A (lysine demethylase 5A)
- RETREG2 (reticulophagy regulator family member 2)
- CCT6A (chaperonin containing TCP1 subunit 6A)
- NSG2 (neuronal vesicle trafficking associated 2)
- BMP10 (bone morphogenetic protein 10)
- SMC1A (structural maintenance of chromosomes 1A)
- STUM (stum, mechanosensory transduction mediator homolog)
- C11orf71 (chromosome 11 open reading frame 71)
- ARIH1 (ariadne RBR E3 ubiquitin protein ligase 1)
- ATP6V0E1 (ATPase H+ transporting V0 subunit e1)
- CCDC59 (coiled-coil domain containing 59)
- ARMC1 (armadillo repeat containing 1)
- FBXO24 (F-box protein 24)
- JAK3 (Janus kinase 3)
- FKBP1B (FKBP prolyl isomerase 1B)
- DRD1 (dopamine receptor D1)
- NFIB (nuclear factor I B)
- DLGAP4 (DLG associated protein 4)
- C1QA (complement C1q A chain)
- CRIM1 (cysteine rich transmembrane BMP regulator 1)
- AKAP9 (A-kinase anchoring protein 9)
- UTP25 (UTP25 small subunit processome component)
- ZNF816 (zinc finger protein 816)
- FUT6 (fucosyltransferase 6)
- ZNF862 (zinc finger protein 862)
- ERG (ETS transcription factor ERG)
- AAGAB (alpha and gamma adaptin binding protein)
- NFKB2 (nuclear factor kappa B subunit 2)
- HPRT1 (hypoxanthine phosphoribosyltransferase 1)
- FAM168A (family with sequence similarity 168 member A)
- GOLGA1 (golgin A1)
- NPAS1 (neuronal PAS domain protein 1)
- DNAJC7 (DnaJ heat shock protein family (Hsp40) member C7)
- CD44 (CD44 molecule (IN blood group))
- MINDY1 (MINDY lysine 48 deubiquitinase 1)
- RRAGA (Ras related GTP binding A)
- DCTD (dCMP deaminase)
- BTF3P11 (basic transcription factor 3 pseudogene 11)
- TOR1A (torsin family 1 member A)
- AGK (acylglycerol kinase)
- ARHGEF2 (Rho/Rac guanine nucleotide exchange factor 2)
- CCNA2 (cyclin A2)
- GRB10 (growth factor receptor bound protein 10)
- ZNF91 (zinc finger protein 91)
- C1QB (complement C1q B chain)
- NOL3 (nucleolar protein 3)
- RASGRF1 (Ras protein specific guanine nucleotide releasing factor 1)
- ZNF821 (zinc finger protein 821)
- NFATC3 (nuclear factor of activated T cells 3)
- ZNF586 (zinc finger protein 586)
- SMYD3 (SET and MYND domain containing 3)
- CLDN15 (claudin 15)
- VCAM1 (vascular cell adhesion molecule 1)
- CD86 (CD86 molecule)
- MBOAT7 (membrane bound acylglycerophosphatidylinositol O-acyltransferase MBOAT7)
- TAF7L (TATA-box binding protein associated factor 7 like)
- NEU2 (neuraminidase 2)
- ANO1 (anoctamin 1)
- NPY (neuropeptide Y)
- CLEC16A (C-type lectin domain containing 16A)
- AURKA (aurora kinase A)
- WNT7A (Wnt family member 7A)
- GP9 (glycoprotein IX platelet)
- TFCP2 (transcription factor CP2)
- KCNH4 (potassium voltage-gated channel subfamily H member 4)
- NABP1 (nucleic acid binding protein 1)
- CALM1 (calmodulin 1)
- SLC14A2 (solute carrier family 14 member 2)
- FCER1G (Fc epsilon receptor Ig)
- EPS8L1 (EPS8 signaling adaptor L1)
- ADIPOR1 (adiponectin receptor 1)
- DPM2 (dolichyl-phosphate mannosyltransferase subunit 2, regulatory)
- MAP3K4 (mitogen-activated protein kinase kinase kinase 4)
- REEP4 (receptor accessory protein 4)
- MTF2 (metal response element binding transcription factor 2)
- PRY (PTPN13 like Y-linked)
- CCND2 (cyclin D2)
- AFF1 (ALF transcription elongation factor 1)
- CTSS (cathepsin S)
- CPNE3 (copine 3)
- CMPK1 (cytidine/uridine monophosphate kinase 1)
- HSPH1 (heat shock protein family H (Hsp110) member 1)
- PIK3R3 (phosphoinositide-3-kinase regulatory subunit 3)
- SLC5A6 (solute carrier family 5 member 6)
- RAD54L2 (RAD54 like 2)
- PAX8 (paired box 8)
- GH2 (growth hormone 2)
- C10orf95 (chromosome 10 open reading frame 95)
- EMG1 (EMG1 N1-specific pseudouridine methyltransferase)
- GHR (growth hormone receptor)
- DUSP7 (dual specificity phosphatase 7)
- PRCP (prolylcarboxypeptidase)
- CREBL2 (cAMP responsive element binding protein like 2)
- ABHD2 (abhydrolase domain containing 2, acylglycerol lipase)
- APBA1 (amyloid beta precursor protein binding family A member 1)
- NPPB (natriuretic peptide B)
- ABCC6 (ATP binding cassette subfamily C member 6)
- CDYL (chromodomain Y like)
- MELK (maternal embryonic leucine zipper kinase)
- ADAP2 (ArfGAP with dual PH domains 2)
- CHST3 (carbohydrate sulfotransferase 3)
- CEP85 (centrosomal protein 85)
- CACNB2 (calcium voltage-gated channel auxiliary subunit beta 2)
- PROS1 (protein S)
- ANO2 (anoctamin 2)
- ACAT2 (acetyl-CoA acetyltransferase 2)
- CA14 (carbonic anhydrase 14)
- IGHM (immunoglobulin heavy constant mu)
- ADCYAP1 (adenylate cyclase activating polypeptide 1)
- DHRS12 (dehydrogenase/reductase 12)
- FOXJ2 (forkhead box J2)
- C9ORF38
- BGN (biglycan)
- KAT7 (lysine acetyltransferase 7)
- LAP3 (leucine aminopeptidase 3)
- CHMP6 (charged multivesicular body protein 6)
- DMWD (DM1 locus, WD repeat containing)
- CCKBR (cholecystokinin B receptor)
- ADAM17 (ADAM metallopeptidase domain 17)
- ZNF83 (zinc finger protein 83)
- DKC1 (dyskerin pseudouridine synthase 1)
- DAG1 (dystroglycan 1)
- ALPI (alkaline phosphatase, intestinal)

Down-regulated or lower (233):
KHDC4 TALDO1 COL16A1 CLTB CLEC7A HFE FBXO9 ATP8B2 NUP93 CADM4 GNG5 CRY2 CNOT6 AJAP1 TOP2A ETAA1 PGRMC1 ESYT1 BICD2 CROCCP3 FGA AGER IFNA14 COX7A2 APRT
NRIP2 CALCA SATB1 ITIH4 FAM222B BMP4 CCDC81 GTF2H5 BTN3A2 DUS1L TSSK2 DIAPH1 SEC22B CLXN BAZ2A FBXW4 CMAS TPD52L2 GYG2 GK2 KLF15 PPIA NPFFR1 RIMBP2 GFPT1
EIF5A FAM13A KCNH2 EIF3G BPHL CCNT2 HSD17B11 PPWD1 CPLANE1 ABL2 ECPAS QKI ADAM28 POP4 CHL1 GPR137 MTFR1 CUL9 IGF1R FOLH1 SINHCAF COPE CHD4 PSRC1 DYNC2LI1
ID3 TIMM22 FOXD2 CRYZ APEX1 ABCE1 ICA1 TCF12 CALB2 NAV2 DRD2 NR2F6 DRAM1 CA4 SRC COL10A1 EXO5 AARSD1 FRMPD4 CACYBP CRHR1 TEX264 DAB1 KIF1C ASPH
DMC1 CFLAR TIMP3 NTRK2 CACNA1I ITGB3BP CACNA1S CALY CRISP3 CSGALNACT2 ILK CDK5RAP3 KCND3 PPFIBP2 CLCA1 ACTR5 TANC2 EAF2 BTBD3 CLINT1 VCL AKT1 APOBEC3G HMG20B HNRNPA3
GATA1 HTR2C ARHGAP32 RLBP1 NOC2L ALX3 CALM1 HMGCS1 NPR2 ERLIN1 CDKN2D RUVBL1 PPP1R13B CCL17 CLPX ASB9 H2BC12 EYA2 APPBP2 FBLN1 AKAP13 DBP METRN GMNN C1orf56
CCL22 HNRNPL DNAJC9 SHB RPL39L CCNP CLCN7 CILP BRF2 KIAA0319L COL11A1 FAM162A KIF20B CDC14A GPAA1 EPS8L3 ID4 CRTC3 MSH6 GABRR2 CR2 COA1 TMCO1 SGF29 C6orf47
ADGRE5 EVX1 GRK3 DLGAP4 RPAP1 ARHGAP33 NRIP3 ELK4 CCNH AASDHPPT MFNG HAX1 BCLAF1 PTPN13 CASP3 PUF60 IL22RA1 STAMBP CHRNA4 NCK2 AICDA TSEN2 CREB1 ADCY2 CDHR1
LSR CLOCK COCH CXCR4 C6orf15 CHMP2B P3H2 PRKCI GAPDH HBB HDAC6 ICAM2 COBLL1 CASP1 FXR1 CRYBB2P1 CYP1A1 KCNA6 PPID PCLAF DUSP4 BHLHE40 SUGCT DYRK1B API5
MEST CBFA2T2 TMED5 ANAPC5 CRK PIGB CYTH2 CAD
